Organism: Homo sapiens
Source: CM4AI KOLF21J CRISPRi Gene Perturbation Atlas, Harmonizome

Up-regulated genes (259):
NUP62, SLC35G5, TBX10, CERS3, UBL7, LOC124906010, SPOCK2, CSNK2A3, SERINC4, PRUNE1, ZC3H12D, NIPSNAP3B, GNA15, DSPP, GRIN3A, DGKK, CYP4B1, ADAMTSL2, NCEH1, FAM162A, C6orf132, NTN5, KCNN4, LAMB3, IGF1R,
ERICH6, CYP3A7, SPEM1, CKM, MYH15, SPR, MS4A14, TUBB1, RNF112, DNAJB13, PCDHB4, SLC2A7, ACVRL1, SLC22A6, PSMB2, IL33, PRB2, SYN2, ISLR, MDN1, CABCOCO1, GCSAM, CALR3, TBX20, SPEF1,
CFAP206, VCX2, HDC, LCN12, PABIR2, KLHL41, GYS2, DBH, HM13, IZUMO4, RPS6KA2, KCNV1, OR2A5, AMACR, CD53, MFAP5, MYL3, AWAT2, DIO3, NHLRC4, CDSN, CEBPE, SLAMF6, DNAJC28, TEX12,
SMYD3, NEU4, ACTC1, MLC1, ROPN1B, PCED1B, GLDN, FAM149A, TNFRSF10A, DND1, CCDC160, LPAR5, KPNB1, FAM107A, FGF6, HAP1, TAS2R43, DDHD1, LY6L, IRX1, FAM161B, GPR78, ROPN1, TRPV4, IGIP,
CHD8, ABCA13, ST6GALNAC2, GPR149, ZSWIM2, ADGRA1, MGAM2, NR0B1, RASGRF1, TM4SF1, LDLRAD2, PLN, ZACN, WDR33, GSTT2, CDC25B, GNG4, LONRF2, CAPN3, DBX1, TNS2, EGFR, PGBDF, CPLX4, ACP4,
UMOD, PSMA8, TMEM119, LMOD3, SZT2, POU3F2, LNPEP, TMEM184A, SMIM32, POLR1E, PTPN22, SLC25A46, RNF17, CBLIF, CHRDL2, PSD2, HTR6, B4GALNT2, MILR1, BOK, NT5DC4, GPR21, PNOC, HPX, LARS1,
ARG1, MSANTD1, EFL1, BAZ2B, PGAM4, ULBP2, SLC25A45, PGLYRP1, FITM1, GPHB5, ELF4, CMTM2, NHLH1, R3HDML, RWDD2A, ENPP6, AQP6, APH1B, COL17A1, PRR35, ZNF831, MGAT4B, PUS1, FOLH1, SVEP1,
AAMDC, OR56A1, FBXO39, CRTAM, LRTM2, DAND5, GPR20, KIF20A, NRSN1, SCGB3A1, ZNF532, LRRIQ4, LIPN, PFKL, PAM, RIMS4, PCDHB1, GOLGA7B, CMTM5, APPL1, RPS6KA5, CASC3, AK5, RCOR2, MGAT5,
SLITRK5, SPINT3, LHB, TIGIT, SH2D6, AMZ1, ASPG, FAM131C, GGTA1, FECH, GOLGA8R, MEPE, IL17REL, CEBPG, NLRC4, ZNF705D, PADI1, STOM, MARCHF2, CLCF1, TMEM204, AKNAD1, BNIP5, TLDC2, MISP3,
AGT, SCNN1B, DCLRE1B, COLEC10, FUT6, PI15, CTXN2, NUDT18, OR2L2, BRINP3, NUP88, KCNA6, KIF2B, RBP2, TSHR, DEFB131B, EDN3, HLX, CFAP107, STAP1, LRG1, SLC22A11, BCAS1, CA5A, NXT2,
PLPP4, SPIN3, STAT6, TMPRSS13, CATSPERE, AJM1, HRG, GPR55, CIDEA

Silenced gene: ZNF780B
